CPC003 HCC515 24H-tolazamide-10.0
Homo sapiens, Enrichr library LINCS L1000 Chem Pert

Set type: genes differentially expressed after treatment with a drug or compound
Resource: https://clue.io/

Up-regulated or higher (53):
LHCGR CD6 AOX1 KCTD5 CLDN15 WIPF2 RREB1 RPL18 GZMB WNT7A APEH ARFIP1 BTF3P11 PAGR1 NRAS BMP10 LGI1 TMEM231 CCKBR EDA2R DNAJA2 GJB5 ADRA1A WSB2 CYTH1
DDX6 CLTB SOX11 CYP2C9 CLOCK PKLR CLEC4A PPP1R17 BCL6 ACTB GNAT1 SMNDC1 EDA DGCR6L CLSTN3 REEP4 EHD2 ESR1 FAM184A CARHSP1 PRDX1 IL16 ATXN10 APBA1 BTBD2
RPA1 NPEPL1 TRIM13

Down-regulated or lower (71):
- ABCA5 (ATP binding cassette subfamily A member 5)
- ABCA6 (ATP binding cassette subfamily A member 6)
- ABHD6 (abhydrolase domain containing 6, acylglycerol lipase)
- ADCK2 (aarF domain containing kinase 2)
- ALOX5AP (arachidonate 5-lipoxygenase activating protein)
- ANKRA2 (ankyrin repeat family A member 2)
- API5 (apoptosis inhibitor 5)
- APLNR (apelin receptor)
- ARHGAP25 (Rho GTPase activating protein 25)
- ASB1 (ankyrin repeat and SOCS box containing 1)
- ATP2B3 (ATPase plasma membrane Ca2+ transporting 3)
- ATP6V0A1 (ATPase H+ transporting V0 subunit a1)
- B3GALT1 (beta-1,3-galactosyltransferase 1)
- BCAT1 (branched chain amino acid transaminase 1)
- BCLAF1 (BCL2 associated transcription factor 1)
- BICD1 (BICD cargo adaptor 1)
- CALU (calumenin)
- CASKIN2 (CASK interacting protein 2)
- CASP10 (caspase 10)
- CD84 (CD84 molecule)
- CDV3 (CDV3 homolog)
- CHRNA4 (cholinergic receptor nicotinic alpha 4 subunit)
- CIB2 (calcium and integrin binding family member 2)
- CLEC4M (C-type lectin domain family 4 member M)
- CLN3 (CLN3 lysosomal/endosomal transmembrane protein, battenin)
- COL10A1 (collagen type X alpha 1 chain)
- COL11A1 (collagen type XI alpha 1 chain)
- COL16A1 (collagen type XVI alpha 1 chain)
- COPZ1 (coat protein complex I subunit zeta 1)
- CPNE6 (copine 6)
- CRB1 (crumbs cell polarity complex component 1)
- DCAF8 (DDB1 and CUL4 associated factor 8)
- DKK3 (dickkopf Wnt signaling pathway inhibitor 3)
- DNAJC12 (DnaJ heat shock protein family (Hsp40) member C12)
- DPY19L2P2 (DPY19L2 pseudogene 2)
- DTX2 (deltex E3 ubiquitin ligase 2)
- EIF1AX (eukaryotic translation initiation factor 1A X-linked)
- ENOPH1 (enolase-phosphatase 1)
- ERLIN1 (ER lipid raft associated 1)
- F3 (coagulation factor III, tissue factor)
- GNG13 (G protein subunit gamma 13)
- GZMK (granzyme K)
- HDC (histidine decarboxylase)
- HSPG2 (heparan sulfate proteoglycan 2)
- ID4 (inhibitor of DNA binding 4)
- IDH2 (isocitrate dehydrogenase (NADP(+)) 2)
- IDUA (alpha-L-iduronidase)
- IFNGR1 (interferon gamma receptor 1)
- IGFALS (insulin like growth factor binding protein acid labile subunit)
- ITGBL1 (integrin subunit beta like 1)
- MIA2 (MIA SH3 domain ER export factor 2)
- NMT1 (N-myristoyltransferase 1)
- NOSIP (nitric oxide synthase interacting protein)
- NTRK2 (neurotrophic receptor tyrosine kinase 2)
- OXCT1 (3-oxoacid CoA-transferase 1)
- PIGB (phosphatidylinositol glycan anchor biosynthesis class B)
- PTPRC (protein tyrosine phosphatase receptor type C)
- PUF60 (poly(U) binding splicing factor 60)
- RAB27A (RAB27A, member RAS oncogene family)
- RFNG (RFNG O-fucosylpeptide 3-beta-N-acetylglucosaminyltransferase)
- SLC25A16 (solute carrier family 25 member 16)
- SNX6 (sorting nexin 6)
- TFAP2A (transcription factor AP-2 alpha)
- TOR1A (torsin family 1 member A)
- TRAPPC6A (trafficking protein particle complex subunit 6A)
- XPNPEP2 (X-prolyl aminopeptidase 2)
- ZNF783 (zinc finger protein 783)
- ZNF79 (zinc finger protein 79)
- ZNHIT2 (zinc finger HIT-type containing 2)
- ZNHIT3 (zinc finger HIT-type containing 3)
- ZNHIT6 (zinc finger HIT-type containing 6)
